Set: PGD
Organism: Homo sapiens
Source: Harmonizome dataset CM4AI KOLF21J CRISPRi Gene Perturbation Atlas
Set type: gene perturbation
Association: gene-gene perturbation associations by differential expression of gene A following perturbation of gene B
Measurement: gene expression by RNA-seq
phosphogluconate dehydrogenase. 6-phosphogluconate dehydrogenase is the second dehydrogenase in the pentose phosphate shunt. Deficiency of this enzyme is generally asymptomatic, and the inheritance of this disorder is autosomal dominant. Hemolysis results from combined deficiency of 6-phosphogluconate dehydrogenase and 6-phosphogluconolactonase suggesting a synergism of the two enzymopathies. Several transcript variants encoding different isoforms have been found for this gene. [provided by RefSeq, Jan 2015] (NCBI Entrez Gene Database, 5226)

Increased expression (230):
MOG, MYOM3, GNAT2, MS4A5, CNTN6, MYO18B, SCNN1G, AGAP2, BTNL9, S100Z, STARD6, SUN3, TNNI1, NPBWR1, VTCN1, RAB7B, RHOJ, LRRC32, C1orf146, CYP3A43, NAPSA, OR52H1, LOXL4, ZNF98, LBHD1,
C9orf152, GRXCR2, HORMAD2, RHOXF2B, PLEKHG7, FOXA1, DNASE1L2, SPAM1, NXPH3, LIPN, IGFL2, TM4SF20, SH2D6, TRIM77, PTGFR, NRROS, TRPV6, DRP2, PTGER1, C2orf80, MAGED4, ARSF, MT1HL1, TUBB1, PAX8,
PAX3, DMRTC1B, LILRB3, LRG1, AHSG, ASB10, FNDC7, HBZ, CIMAP1B, BDKRB2, FOXC1, MYPN, WNT16, GATA2, COX8C, HAL, FRK, OR2D3, ACKR5, PROC, PLCZ1, CFAP97D2, H3C13, LHFPL7, CCN6,
GNGT2, HAO2, ARX, GPX6, AANAT, TARM1, S100B, CDKN2C, ACTL10, OR2A1, CPED1, RAET1E, TAS2R5, MLH1, SRL, SBK3, SIX3, CCDC17, PTGDR2, OR7C1, CCR4, KCNT1, SCN7A, MIA, GZMM,
MSX1, SLC22A25, OR8D4, ZSWIM3, HRH1, TEKT1, BEST3, MYF6, VAX2, APOH, AMN, GBA3, SMIM17, GFRAL, SMYD1, ODF4, SCGB1A1, PLA2G12B, ANKRD33, RBSN, CROCC2, MAEL, PLGLB2, C18orf63, NXNL1,
CHI3L1, MAB21L3, CLEC4E, SCX, CER1, KLHL41, SLC22A24, NOX1, KLK11, DPRX, TNN, HSD17B13, FBXO40, CST4, CLDN34, ZNF843, OCM, PSORS1C1, CDCP2, CFI, FOXG1, ZNF648, ASCL2, NEUROD4, NAT2,
MS4A12, CLEC2A, SOST, RNASE6, FAM161B, PDK4, ART4, ITGAD, BCL2A1, AIRE, PFN4, ZPLD1, PADI1, DDX4, PPEF2, CHRM4, PRPH2, DLX2, SYTL4, LYZ, SPHKAP, TGM2, SEL1L2, IBSP, SOSTDC1,
PAX5, PCDHB4, SFPQ, SLC16A1, MED12, TAF11, PPM1F, GALNT4, PLSCR1, CERS1, YTHDF1, PGBD2, LY96, FMO1, CPB2, KDM3A, ETV3L, NKTR, GCA, CTNS, HNRNPA3, ZNF311, APEX2, CHST3, PPL,
MYH3, RBBP5, PTPN11, TSR2, MPPE1, DRC11, ABCC2, TLE5, SLC25A37, SARAF, SUMO1, CENPI, VASN, MICU1, PERP, VWA5B1, VPS39, GSTO2, MYO3A, NMI, TERT, PTBP2, ZNRF3, VAPA, ZNF430,
BCL7A, SERPINB4, PBK, BBIP1, DZIP1L

Decreased expression (102):
TRPC3, TMEM74B, TMC2, SLC25A45, TOMM20L, RFX1, RASL10A, HEATR5B, TSSK4, OR2AG2, ZNF791, SPR, SLC25A29, TMEM151A, ASCL5, MYO16, GPRC5D, CAMSAP3, LCN15, TESK2, HPX, HTR1E, ASIC4, REP15, CTSF,
SLAMF1, CLDN14, KY, PGGHG, TMEM278, UPK1B, CFAP61, CRHR1, UTS2B, TMPRSS4, PDE1B, PGD, SNX32, PCDHGA4, LDHAL6A, APBB3, IGSF22, KLK8, RBM7, H3C6, RSBN1L, CCDC90B, DGAT2L6, SGMS2, ATF7IP,
SHMT2, SH3RF3, RMDN3, H2BC26, CFAP221, SERPINI2, DRD3, ELL3, CAPN1, LEKR1, STK26, PIGB, C8orf34, CASP3, RELCH, AGAP6, KIF20A, CD101, LYG2, NECAB1, TFB1M, RABGGTA, LNX1, FAM76A, CPT1B,
ZNF8, BCO2, DDTL, SHD, OGA, ZNF500, CAMK1D, KATNA1, ARHGEF9, TANGO6, COL6A1, RPRD1A, DUS3L, SPATS2L, PPIH, MBNL1, CSDC2, CBFA2T3, GJD3, RNF157, GGA3, GAREM1, QTGAL, SNX16, PHOSPHO2,
CYB5R4, PLOD3
